Organism: Homo sapiens
Source: Harmonizome dataset LINCS L1000 CMAP CRISPR Knockout Consensus Signatures
Set type: gene perturbation
Association: gene-gene associations by differential expression of gene A following perturbation of gene B
Measurement: gene expression by L1000 assay

Increased expression (250):
PLK1, RPS4Y1, FASN, PRDX2, KIF20A, PRC1, ADO, EIF1AY, RAPSN, CDC20, TMSB15A, DLGAP5, IMPA2, NUSAP1, KDM5D, FOXM1, NCAPD3, SKP2, NETO2, OIP5, RGS5, XPO7, FIS1, HYOU1, CDCA3,
CIT, CD320, BIRC5, HERPUD1, HMGB3, RAB38, SORL1, TFF3, PIMREG, DCXR, MAT2A, HMMR, SPC25, GRB14, SLC37A4, ESPL1, CCNF, HMGB1, FADS1, FGL2, KIF18B, BCHE, OLFM1, AKAP8, FBXO5,
TMX1, AKR7A2, HNRNPA3, RPA3, MAOA, MLEC, PLN, SRSF1, PLAT, TRMT5, ICMT, CKAP2, TROAP, NTS, GET1, LBR, PBK, SNRPA, TMEM106C, NSD2, PPA2, LGR4, AKR1B1, TK1, TMEM255A,
RPL10, AURKA, HMBS, KCNN2, DTYMK, TARDBP, FKBP11, L1TD1, TACC3, OLFM4, GINS1, TOP2A, DHFR, CD81, GAL, DHCR7, AURKB, PCGF2, ABCC4, LIG1, DDX39A, HDAC6, H2AX, INSIG1, HMGCS1,
GSTA4, GTSE1, LPCAT1, NCAPH, SCD, CEP15, TIMELESS, CXCL14, NCAPD2, THYN1, DDOST, LUC7L3, APMAP, SLC39A6, GSTT1, ANOS1, PTPRZ1, DEPDC1, KIF4A, BCLAF1, SEPHS1, BEX1, POLE2, CST3, NPM3,
RXRA, NEIL3, TNC, ECT2, KIF23, MYBL2, COQ2, TNS1, JCHAIN, CALCA, FEN1, PPP2R1B, NANOG, FZD2, UGT2B17, HADHA, EPHB2, SHLD2, SLIT2, TCFL5, TMPO, CENPX, SPARC, DBF4, CDCA4,
RNASEH2A, ANP32E, PARPBP, CD99, SNRNP200, ASF1B, ARHGAP19, EMP2, SLC4A4, CCNB2, PRKDC, TMEM109, TMT1A, CENPF, OGFOD3, CBR4, MDFIC, MELK, HLA-DPA1, PAFAH1B1, GGH, PAFAH1B3, ASPM, DEGS1, ADISSP,
CADPS2, PIP4K2B, POLE, SRSF6, RNF130, SC5D, TBCD, NMU, TPX2, POLA2, CCNA2, NELL2, CYP2A6, SRRM1, SRSF7, RPA1, MCM6, SLC35E2B, TRAPPC4, FTO, KLHDC2, AP2S1, FXYD6, CEBPA, VPS51,
HMGB2, LTA4H, MKI67, MCM5, HNRNPR, REG3A, GREM1, HAL, PSRC1, KCNS3, RUFY3, LACTB2, HSD17B4, SLC19A1, CES1, BUB1, PCMTD2, UGT2B15, WWC3, NUP107, CCR2, LMNB2, PXMP2, ACAD8, SLC2A4RG,
GAA, PER3, DUT, PNN, B3GNT1, PMS1, UBE2S, GOLGA8A, DNMT3B, KIF22, TOP2B, PRPF8, FBXO21, KANK2, HMGN2, SUB1, MCM3, SPAG5, FANCG, CDC25B, SPCS3, REG1B, SRM, CAD, ELOVL5

Decreased expression (249):
HSPB1, TM4SF1, IFI27, HSPA1A, GABRP, ADM, DKK1, RRAGD, HMOX1, MMP7, CDKN1A, S100P, ATF3, XIC, PITX3, KRT14, CRYAB, SERPINB2, PERP, SAT1, SCGB2A1, ZNF91, GADD45A, KRT23, MVP,
SOX9, RNF167, KRT5, RELB, PLIN2, ATP6V1D, PEG3, TIPARP, MT1X, RND3, CCN2, DRC9, FTH1, COG7, SNAI2, HS2ST1, MYBPC1, ANXA1, DLK1, IL32, PPP1R15A, F3, COL6A3, TSC22D1, GJA1,
CRISP3, RFTN1, ECM1, NUPR1, ZMAT3, HSPH1, TRIM29, MAP7, KLHL24, CD59, STATH, CCL20, SCGB2A2, ALOX5AP, SQSTM1, MT1G, MAP1LC3B, TNFAIP3, KLK10, JUNB, PRSS21, RRAGC, TIMM22, TUBB2A, GPRC5A,
CXCL13, CXCL8, SRPX, ARHGEF3, MT1F, CA12, KLK11, EIF2S3, ISG20, DNAJB2, CYB5R1, PTP4A1, NFATC3, BCL2A1, IFI6, AQP3, NPAS2, MAL, KYNU, TFPI2, BIK, PHLDA1, RALA, CXCL5, PMAIP1,
PSMD4, DSP, KRT19, MAFF, CHAC1, HSPA2, TUFT1, POLDIP2, FN1, SERPINB5, ABLIM1, ETHE1, SGCE, FAIM, DEPP1, ALDH3B1, CXCL3, FOLR1, TRIM16, NEU1, SP100, SGK1, ZYX, KRT7, GASK1B,
AREG, PRR4, IER5, VNN1, IL6ST, GCNT3, FABP5, IFRD1, MT1H, H2BC5, CSRP3, GEM, AOC1, LY96, KRT17, SERPINE1, SCGB1D2, DNAJC12, IFI44, H2AC6, RCAN1, SERPINA1, ATP6V0E1, EIF5, TNFSF10,
CTSD, PROM1, PXDC1, LTF, AMIGO2, MT1M, IFI44L, LY75, NEAT1, IL1RN, NFKBIA, LHFPL2, TPD52L1, SIK1, DNAJB1, SWAP70, SLC31A2, IER3, EMP1, STC2, AKR1C3, TGFBR2, LIF, SH3GLB1, KRT15,
IFIT3, CKM, BTG1, MYRF, PELI1, CORO1A, FEM1C, ARHGEF2, DHRS2, RRAD, AFTPH, CXCL2, DUSP5, POLR2D, BHLHE41, METRN, ZBED2, MARCKS, EPAS1, NT5E, BAMBI, ERAP2, HTRA1, NRCAM, GNG5,
LOXL1, ACTA1, SERPINB1, CLTB, CHI3L2, ACTA2, BIRC3, APOD, CITED2, TBC1D8, TPPP3, CAST, KLF4, HOMER1, PDE8B, RTCA, CEACAM1, LGALS3BP, PARP12, BAX, IL1B, TNFRSF12A, MMP19, LIMS1, SLN,
RGS4, CEMIP, SLC39A8, C3, P4HA2, SAMD9, PPP2CB, ZKSCAN1, TCN1, GLRX, CLEC2B, VGLL4, CXCL1, ISG15, FAM107A, ARAP2, ASS1, TNIP1, SLC18A1, PLIN3, ACTN1, CHGB, EIF5A, GUCY2C

Set: CCNT2
cyclin T2. The protein encoded by this gene belongs to the highly conserved cyclin family, whose members are characterized by a dramatic periodicity in protein abundance through the cell cycle. Cyclins function as regulators of CDK kinases. Different cyclins exhibit distinct expression and degradation patterns which contribute to the temporal coordination of each mitotic event. This cyclin and its kinase partner CDK9 were found to be subunits of the transcription elongation factor p-TEFb. The p-TEFb complex containing this cyclin was reported to interact with, and act as a negative regulator of human immunodeficiency virus type 1 (HIV-1) Tat protein. A pseudogene of this gene is found on chromosome 1. Alternate splicing results in multiple transcript variants.[provided by RefSeq, Dec 2010] (NCBI Entrez Gene Database, 905)
Link: https://ncbi.nlm.nih.gov/gene/905
